Gene list: Fenofibrate-215 mg/kg in Corn Oil-Rat-Kidney-5d
Species: Rattus norvegicus
Database: Enrichr library DrugMatrix
Set type: genes differentially expressed in rat or human cells and tissues after a compound
Resource: https://ntp.niehs.nih.gov/drugmatrix/

Up-regulated or higher (349):
Acaa1b, Acaa2, Acadl, Acadm, Acadvl, Acat1, Acox1, Acsl1, Acsl4, Acta2, Actr10, Acyp1, Adi1, Adtrp, Auh, Aif1, Akr1b1, Ankrd13c, Anp32e, Anxa1, Arf4, Arl2bp, Arl8a, Arl8b, Asb8,
Atp5f1a, Atp5mc1, Atp5mf, Atp5pb, Atp5po, Atp6ap2, Atp6v1f, Atraid, Bbs2, Bcap31, Bckdhb, Bdh2, Bola1, Bri3, Bsg, Btf3, C1qbp, C5h1orf210, Ca2, Calm2, Calml4, Cbr4, Ccl6, Ccz1, Cd63,
Cdc42, Cdc50a, Cdo1, Cela1, Chchd3, Chmp5, Chpt1, Churc1, Ciao2b, Cib1, Cidea, Clns1a, Clta, Cltrn, Cmbl, Cnn3, Cope, Cops9, Coq3, Cox14, Cox5a, Cox7b, Cox8b, Cpt1b, Cr1l,
Cryab, Crym, Cstb, Cubn, Cyb5b, Dcn, Ddc, Decr1, Defb1, Dnaja2, Dnajc15, Dph3, Dpp7, Dusp11, Dynll1, Echdc1, Eef1b2, Eef2, Ehhadh, Eif2b4, Eif3h, Enpep, Ephx1, Ephx2, Eps8,
Fabp4, Fam120a, Fam162a, Farsb, Fbxo9, Fcgrt, Fh, Fibp, Fmc1, Fth1, Gadd45gip1, Gbe1, Gchfr, Glod4, Glul, Glyatl2, Golga7, Gpm6a, Grpel1, Gsta2, Gsta3, Gstp1, Gtf2h5, Hadh, Hadhb,
Hddc3, Hdip1, Hibadh, Hif1a, Hmgn1, Hprt1, Hsbp1, Hspe1, Hypk, Ibsp, Igfbp5, Immt, Inmt, Ipo7, Isyna1, Itpa, Kdelr2, Khdc4, Klk1b3, Kmo, Krt7, Lactb2, Lamtor2, Laptm4b, Ldha,
Ldhal1, Ldhb, Lgals3, Lmbrd1, LOC103690178, LOC494529, Lrp2, Lsm5, Ltap1, Luc7l2, Lypla1, Lyplal1, Mat2b, Mdh1, Mdh2, Mettl3, Mgmt, Mmp14, Mrpl11, Mrpl17, Mrpl18, Mrpl27, Mrpl28, Mrpl32, Mrpl43,
Mrpl53, Mrps16, Mrps35, Mrps7, Mtarc2, Mterf4, Ncbp1, Ndufa3, Ndufa5, Ndufaf3, Ndufb10, Ndufb11, Ndufb5, Ndufb7, Ndufb8, Ndufs2, Ndufs6, Ndufv2, Nedd8, Nfe2l2, Nifk, Nme2, Npm1, Nptn, Nudt7,
Nupr1, Ovca2, Pabir1, Pacc1, Pck1, Pdcd2, Pdcd6ip, Pfdn5, Pgcka1, Plaat3, Plbd2, Plpbp, Plrg1, Pnrc2, Polr2f, Polr2g, Pop5, Prdx1, Prdx2, Psma2, Psma4, Psma5, Psma6, Psmb2, Psmb3,
Psmb4, Psmc1, Psmc5, Psmd6, Psme1, Psme2, Ptcd3, Ptgds, Purb, Pxmp2, Pxmp4, Rab24, Rab5if, Rack1, Ran, Rbis, Rbm39, Rbp1, Retsat, Rexo2, RGD1561181, RGD1564906, RGD1565157, Rheb, Rnasek,
Rnaset2, Rnf128, Rnf7, Rnls, Rpl10, Rpl10a, Rpl12, Rpl21, Rpl23, Rpl29, Rpl32, Rpl35a, Rpl39, Rpl6, Rps10, Rps11, Rps17, Rps19, Rps20, Rps3a, Rps5, Rps6, Rps7-ps20, Rps8, Rpsa,
Rraga, Rreb1, S100a16, S100a4, Sar1b, Scn1b, Sctr, Selenof, Selenoh, Selenow, Skic8, Slc12a2, Slc22a1, Slc25a4, Slc31a2, Smad5, Smagp, Smim26, Snn, Snrnp27, Snrpb, Snrpel1, Sod1, Son, Sox18,
Spp1, Spp2, Sptlc1, St3gal6, Stt3b, Sub1, Sult1a1, Tagln, Tarbp2, Tbca, Tceal8, Tceal9, Tcp1, Tgoln2, Thap12, Thap4, Timm10, Timm23, Tmbim6, Tmed2, Tmem11, Tmem126a, Tmem127, Tmem128, Tmem205,
Tmem256, Tmem50a, Tmem82, Tmem9b, Tpm2, Tpt1, Trim28, Tspan12, Tspan8, Ucp1, Ugp2, Unc50, Uqcc2, Uqcrh, Urod, Use1, Vegfa, Vmp1, Vnn1, Vps29, Washc3, Xylb, Yipf5, Zfp746

Down-regulated or lower (251):
Aadat, Abhd14b, Abhd17c, Acsm2, Acss2, Acy1, Adora3, Adss2, Agxt2, Ahcy, Akr1a1, Akr7a3, Ammecr1l, Anpep, Apcs, Apoo, Aspa, Atp1b1, Atp5mc2, Atp5mc3, Atp6v1a, Atp6v1c1, Atrnl1, Baat, Babam1,
Banf1, Bkgd, Bmal1, Bnip3l, Btbd2, Btg2, C13h1orf115, C17h6orf62-ps1, C18h18orf32, Calb1, Calm3, Canx, Capn15, Ccdc47, Ccn2, Cd74, Chst10, Cisd1, Clp1, Cmpk1, Cndp1, Coa5, Comt, Copz1, Cp,
Cpeb4, Crtap, Cryz, Ctdsp1, Cul3, Cx3cl1, Cxcl12, Cxcl16, Cyb5a, Cycs, Cyp2e1, Dao, Dapk1, Dcxr, Degs1, Dek, Dgkg, Dio1, Dis3l, Dmgdh, Dpp4, Dusp2, Dusp3, Dusp7, Eif2s1,
Eif4g2, Eif5, Emc10, Eps8l2, Espn, Etnk1, Ezr, Faap24, Fahd1, Fam193b, Fam98a, Fbln5, Fbp1, Fbxw5, Fmo1, Furin, G6pc1, Gadd45a, Galnt11, Gatm, Gc, Gclc, Gclm, Gdi2, Get4,
Ggh, Glb1, Gldc, Glod5, Gpx3, Grhpr, Gstt3, Gucy1b2, Guk1, Haao, Hacl1, Hao2, Hdac6, Hexa, Hmga2, Hnmt, Hrg, Hspa5, Iah1, Igfbp3, Igsf11, Inhbe, Kcna2, Khk, Kiaa1191,
Lamtor3, Ldhd, LOC302085, LOC690109, Lrpap1, Lsm14a, Ltbp4, Macrod1, Maf, Mag, Manba, Map2k1, Mbd3, Mesd, Mgat3, Mgst1, Micos10, Mmp2, Mpc1, Mpp1, Mrfap1, Mtmr6, Myh9, Napg, Nat8f3,
Ndrg1, Nedd4, Nherf1, Nit1, Nlgn2, Nnt, Nptxr, Nrep, Odc1, Osgin1, Pah, Papss1, Pccb, Pecr, Pgam1, Pgap6, Pgrmc1, Pkig, Pklr, Plcg1, Plekhb2, Pnrc1, Popdc2, Prph, Prss8,
PTHR1, Pyroxd2, Rab11fip5, Rab17, Rab29, Rbm8a, Rbpms2, Ren, RGD1565889, Rin2, Rnf10, Rnf5, Rps15, RT1-Da, Samm50, Sars1, Scn4a, Scoc, Sdhb, Sdhd, Selenop, Serbp1, Serp1, Serping1, Sert1,
Sf3b2, Slc16a1, Slc17a5, Slc19a1, Slc22a18, Slc22a2, Slc27a2, Slc37a4, Slc38a2, Slc3a1, Slc4a4, Slc66a2, Slc6a18, Slc6a8, Slc7a12, Slc7a7, Slco1a1, Slpi, Snw1, Snx3, Sparc, Sptbn1, Srsf5, Stat3, Stmn1,
Sult1c2a, Dst, Sumo3, Sypl1, Tacr1, Taldo1, Tbc1d14, Tff3, Tln1, Tmem50b, Tns1, Tpcn1, Tpm4, Tsc22d1, Tspan3, Tst, Tubb4b, Txnip, Ubqln1, Ubqln4, UGT1A6, Upb1, Uso1, Vps51, Wbp2,
Wdr83os
